# STK11IP

Organism: Homo sapiens
Source: Harmonizome dataset CM4AI KOLF21J CRISPRi Gene Perturbation Atlas
Set type: gene perturbation
Association: gene-gene perturbation associations by differential expression of gene A following perturbation of gene B
Measurement: gene expression by RNA-seq

serine/threonine kinase 11 interacting protein.  (NCBI Entrez Gene Database, 114790)

Increased expression (217):
SEMA7A, TTLL2, SPEF1, MSR1, HTR3E, TMEM88, GRIK3, PDZD9, EDAR, RAD21L1, C1orf87, PCDHB13, CARD14, CAPN14, OR1B1, SCARA5, MAPK15, PROKR2, SHD, SMIM17, SLC45A1, MARCHF9, PLA2G2C, SLC16A13, GFRA3,
TMC2, MUC6, AIFM3, DGAT2L6, DNASE1L3, PRICKLE4, DSG4, CSNK2A3, MYO1G, GSTT2, ENTHD1, SLC46A2, TOR4A, FAM110D, LGALS2, GRIN2C, USP27X, COL15A1, UBA7, SPINK14, GNRHR, C9orf152, CACNG1, TRPV6, TRIM74,
ALPK2, LRRC66, MID2, MUSK, PTH2, DIO1, VSX1, RASSF10, CASP5, FOXJ1, FGD3, LOC124901449, C3AR1, RAG1, OPRM1, GPX5, ALX1, SIM1, OSTN, PRDM7, FAM107A, ERVW-1, CCDC9B, SPMIP10, EXOC1L,
C1orf232, LOC124903233, H2AC1, CFAP157, CCDC163, SMIM38, ODAD1, SOAT2, CFAP52, ARL5C, KLHL33, PLCXD3, ZNF98, SYCP1, FER1L6, ZNF284, COL20A1, RBM12, TEX101, DAO, PABPC1L2A, FGFBP2, PGLYRP1, LECT2, C1QTNF2,
MC1R, MIP, MIA, ZIC1, SLC6A3, CARNS1, CTF1, APLNR, DNAH10, CST7, GCOM1, LRRIQ3, SLC52A1, GABRR3, PCDHGA2, MYF6, ITGBL1, SP100, NUTM2A, STMND1, WDFY4, SHOX, TMIGD2, FOXO1, MFSD6L,
GP1BA, LMOD3, P2RY13, EVI2A, GSC2, ADAP1, HFE, C11orf42, KLHDC1, SERPINB7, PCDH20, CLEC18B, HSD11B1, SCN1B, COL17A1, FCER1G, CATIP, FBXO47, SLC31A2, CALR3, IGSF6, SLC17A8, ADGRD1, TTC24, SLITRK3,
MYL7, PITX3, CLEC2L, MAGEC3, NLRP6, RAMP1, KIF19, ZNF396, PRCD, ANGPTL3, MMRN2, GALP, RNF39, SLC22A6, FAM9B, SMCO3, TSHR, PODN, FAM81B, EN1, ELL3, NXF2, TTC36, TSKS, ARMCX6,
GALNT15, GRAP2, PXT1, CEP78, SLCO1C1, CHRM4, FRMPD2, SPDYE2B, GH2, GNPAT, PMM1, NMBR, LDLRAP1, COMTD1, BLOC1S2, WASHC3, MAPK12, ADAMTSL1, ZNF681, C19orf85, CCND2, ZNF746, MIF4GD, ZNF84, CYP39A1,
GOLGA6L9, PPM1H, MYO3A, DDX56, TMC6, KHSRP, F3, TAC1, IST1, NUCKS1, ACOT9, CARS1, SHROOM3, TET2, ARIH2, UBE2D3, PTCD1

Decreased expression (108):
NDOR1, ARHGAP29, DIO2, SMIM26, PRIMPOL, TMEM115, PNPLA5, EVA1A, FAM174A, PARS2, FNDC4, CHGB, VAMP5, TMEM191C, NDUFS7, CLK1, CAPZA1, SPDYE1, GREM2, OSGIN1, C11orf52, NPPC, RETSAT, EPAS1, BMP2,
PRSS27, SPOCD1, BTBD17, SLC25A14, REM2, TP73, HBZ, FGF22, PLA2G4B, TFEB, STAB2, SLC17A7, CMKLR1, FBXO43, IGF1, SHROOM1, UNC5CL, CFD, GPHA2, CITED1, TM4SF18, LCN2, HAL, EFCAB8, MYH15,
ZNF784, ADGRA2, SV2C, GLO1, TMEM250, SLC35F4, SLC25A44, DCUN1D5, IWS1, KIAA0319L, RCBTB2, PLXNA3, TMEM97, PIAS3, ENTPD4, DCX, AVPI1, STK32A, CDK4, DBI, CYB561D2, CFDP1, CHCHD2, ZW10, FAM81A,
ZNF813, PHF8, CFTR, MASTL, CFAP54, FRMPD3, SAMD14, C22orf15, DCPS, AGFG1, TMEM41A, IGF2BP2, CP, SPRY2, PLPPR4, TMC4, UBAP1L, SF3B4, CYYR1, SOCS2, FBXL13, CHID1, GPAA1, GABRA3, ASB7,
SPCS1, MRPS24, AP3B2, RANBP1, WBP11, TBC1D24, TLL2, HACL2
